Organism: Homo sapiens
Source: Enrichr library RNA-Seq Disease Gene and Drug Signatures from GEO
Set type: genes differentially expressed between conditions of a GEO RNA-seq study
Resource: http://www.ncbi.nlm.nih.gov/geo/

Up-regulated or higher (498):
ABCG1, ABHD2, ACE, ACO1, ACP2, ACSL1, ACSL4, ACTN1, ACTR2, ACTR3, ADAM10, ADAM9, ADAMTSL4, ADAR, ADGRE2, AGRN, AGTRAP, AHR, AKR1B1, AL513122, ALOX5, ALOX5AP, AMPD3, ANPEP, AP2A1,
AP2M1, APLP2, APP, AQP9, ARF1, ARHGAP31, ARHGDIB, ARHGEF10L, ARL6IP5, ARPC1B, ARPC2, ARRDC4, ASAP1, ATF5, ATOX1, ATP13A3, ATP1A1, ATP2C1, ATP6V1A, AZIN1, B4GALT1, BCL3, BCL6, BHLHE40, BHLHE41,
BID, BST2, BTG2, C1orf122, C1QA, C1QB, C1QC, CA2, CALM1, CALR, CAPG, CBX6, CCL13, CCL18, CCL2, CCL22, CCL23, CCL24, CCL3, CCL4, CCL5, CCL7, CCL8, CCND3, CD14,
CD163, CD164, CD300E, CD40, CD44, CD48, CD53, CD82, CD84, CDC37, CEBPB, CES1, CFLAR, CHST11, CISH, CITED2, CKAP4, CLEC12A, CLEC4A, CLEC4E, CLEC5A, CLEC7A, CLIC4, CMKLR1, CMTM6,
COLEC12, COLGALT1, COXFA4L3, CRIM1, CSF1, CSF2RA, CSF2RB, CTSB, CTSC, CTSH, CTSL, CTSS, CTSZ, CXCL1, CXCL16, CXCL2, CXCL3, CXCL5, CXCL8, CYBA, CYBB, CYP1B1, CYP27B1, DDX3X, DENND11,
DENND5A, DHCR24, DMXL2, DOK2, DPYD, DRAM1, DSE, DUSP3, EFHD2, EHBP1L1, EHD1, EIF4G1, EIF4G2, ELL2, EMILIN1, EML4, EPB41L3, EPOP, ETS2, F13A1, FADS1, FADS2, FASN, FBP1, FBXW5,
FCGR1A, FCGR2A, FCGR2B, FCGR3A, FCN1, FERMT3, FGR, FLNA, FLVCR2, FMNL3, FNDC3B, FOSL2, FTH1, FURIN, G0S2, G6PD, GADD45G, GASK1B, GK, GLIPR2, GLRX, GLUL, GNA12, GNA15, GNAI2,
GNS, GPR68, GRAMD1A, GRINA, GSN, H2AX, H3-3B, HCK, HELZ2, HIF1A, HK2, HK3, HLA-C, HLA-DQA1, HLA-DQB1, HLA-DRA, HLA-DRB1, HLA-DRB3, HLA-F, HSP90B1, HSPA1A, HSPB1, ICAM1, ID3, IDH1,
IER3, IER5, IFI35, IFI6, IFIT1, IFIT3, IFITM3, IFNAR1, IFNGR1, IFNGR2, IGFBP2, IGSF6, IKBKE, IL10RA, IL13RA1, IL17RA, IL1B, IL1RN, IL21R, IL2RA, IL2RG, IL4I1, IL4R, IL7R, INSIG1,
IRAK3, IRF7, IRF9, ISG15, ITGA5, ITGAM, ITGAV, ITGB1, ITGB2, ITGB3, ITPR2, JAML, JUNB, KCNN4, KIFC3, KMO, KYNU, LAIR1, LAMP1, LAP3, LCP1, LDHA, LILRB1, LILRB2, LILRB4,
LIMK2, LRP10, LSS, LST1, LTBP2, LY6E, LYN, LYZ, M6PR, MAP7D1, MAPKAPK2, MARCKS, MARCKSL1, MARCO, MCL1, MCM4, MCM5, MINK1, MKNK1, MLLT6, MMP14, MRC1, MSC, MSN, MT-ND5,
MT1E, MT1F, MT1G, MT1H, MT1M, MT1X, MT2A, MTF1, MTHFD2, MVP, MX1, MX2, MXD1, MYD88, MYO1G, MYOF, N4BP1, NADK, NAMPT, NCEH1, NCF1, NCF1C, NCF2, NCOA4, NDRG1,
NDRG2, NDST1, NDUFV2, NECAP2, NECTIN2, NEK6, NFKB1, NFKB2, NFKBIA, NFKBIE, NIBAN2, NINJ1, NPTN, NR1H3, NR3C1, NRP1, NUP62, NUS1, OAS1, OAS2, OAS3, OLFML2B, OLR1, P4HB, PARP12,
PARP14, PARP9, PCK2, PCNX1, PDE4DIP, PDIA4, PDLIM7, PDPN, PEA15, PFN1, PGAM1, PGD, PGK1, PID1, PIK3AP1, PILRA, PIM3, PITPNA, PKM, PLA2G7, PLAU, PLAUR, PLEK, PLSCR1, PLTP,
PLXNA1, PLXNB2, PMP22, PNKD, PNPLA6, PNRC1, PPBP, PPIF, PPP1R18, PRDX1, PRKAR1A, PRKCD, PSMA6, PSME2, PSTPIP2, PTAFR, PTPN1, PTPN12, PTPRC, PTPRE, QPCT, QSOX1, RAB13, RAB20, RAB31,
RAB5IF, RAP1B, RAPGEF1, RASSF4, RBPJ, RELB, RELT, RHBDD2, RILPL2, RNF213, RRAS, RTN1, S100A8, S100A9, S100B, SAMHD1, SBNO2, SCD, SDC2, SDCBP, SEC22B, SELPLG, SEMA4B, SEMA6B, SERPINA1,
SERPINE1, SH3PXD2B, SIGLEC10, SIRPA, SLAMF8, SLC11A1, SLC15A3, SLC16A3, SLC1A3, SLC20A1, SLC2A3, SLC2A6, SLC31A2, SLC39A8, SLC3A2, SLC41A2, SLC43A2, SLC5A3, SLC6A6, SLC7A11, SLC8A1, SLCO2B1, SMOX, SNX10, SNX20,
SNX8, SOCS3, SOD2, SPARC, SPHK1, SPI1, SPINT2, SPPL2A, SPRED1, SPTAN1, SQSTM1, SRC, SREBF1, SREBF2, SRGN, SRXN1, ST3GAL1, ST3GAL2, STAC, STAT1, STAT3, STEAP3, STOM, SUSD6, SYNGR2,
TAGLN2, TALDO1, TAP1, TBC1D9, TFRC, TGOLN2, TIMP1, TLN1, TLR2, TMBIM1, TMEM119, TMEM132A, TMEM165, TMPO, TMSB10, TNC, TNFAIP3, TNFAIP6, TNFSF13, TNIP1, TNS3, TPI1, TPM4, TREM1, TSC22D1,
TSPO, TUBA1A, TUBA1B, TUBA1C, TUBB, TUBB4B, TXN, TXNIP, TXNRD1, TYMP, UBE2D1, UGP2, UNC93B1, UPP1, VASP, VCAN, VMP1, VOPP1, VSIG4, WTAP, YWHAG, ZEB2, ZNFX1

Down-regulated or lower (497):
HCLS1, CD99, GAA, CDK5RAP3, RPS8, ARL4C, TPSAB1, AIF1, ANP32B, RPL34, MTRNR2L1, RNASE1, ITGAX, SARAF, APMAP, RPLP1, BTF3, RPS3A, DPEP2, SERPINB6, MTND4P12, CHIT1, RPL23AP42, COX7C, MT-ATP6,
RPL5, SIGLEC15, MTRNR2L10, UQCRH, LSP1, ATP5F1A, ADAM8, TPCN1, CRTAP, HOMER3, FAU, GPX1, GRAMD4, SDS, RPL3P4, USF2, HSPA8, FAM50A, KCNAB2, ARL6IP4, TDRD3, GMFG, VEGFB, DAB2, PABPC1,
BLVRB, MT-ND6, RPS9, UQCRC1, CTSA, EEF2, CHI3L1, MT-ND3, OS9, PTPN18, ACP5, RPL7, GRN, HEXA, TYROBP, RPS18, RPS10, STX10, SLC27A1, GSTO1, RPS24, CARD16, MANBA, RNPEPL1, EIF3D,
AHNAK, MSR1, STMN1, RPL7A, ARHGDIA, RAB7B, RPL17, RPS23, SCARB1, LRRC75A, ATF4, MT-ND2, HLA-DPB1, SRP14, GCLC, RGS10, KLHDC8B, GGA2, POR, ATP6AP1, EIF3L, LGALS3BP, APOE, ACTG1, NPIPB5,
CD63, PIK3IP1, COTL1, STAB1, HNRNPA1, QARS, COX6C, GM2A, VIM, YPEL3, LTAP1, RPS15A, RPL24, TPD52L2, CIRSR, RENBP, GAS7, PLEKHM2, DBP, FXYD5, RP11-231C14, NDUFV1, STAT5A, MT-CYB, AP1B1,
EIF1, PARVG, HNRNPA2B1, MTRNR2L12, SERF2, RPL12, HLA-DMB, RPL15, PECAM1, PLEC, ASAH1, EIF4B, RAB32, RPS27, GDI2, ECH1, PRKCSH, NPM1, SH3KBP1, MPEG1, FUCA1, TPP1, CD4, FKBP8, IFFO1,
LGALS3, ADORA3, ZYX, PFDN5, MT-ND1, CSTB, RPL13, RP11-572P18, GLIPR1, RPS6, EIF3G, NCF4, CD59, ANXA2, LAMTOR4, EEF1D, WAS, UBXN1, RTN3, RPL13A, INPP5D, TPT1, RPL29, RPLP0, MS4A7,
MAT2A, PTMA, TPRA1, SASH3, RPS14, OAZ1, MYO9B, TRPM2, RPS19, HADHA, AP2A2, MPP1, CALM3, RPL37, ANXA11, HSP90AA1, RPS26, RPL38, DGKZ, RPS25, GPNMB, RNASE6, LGALS9, FAM20C, ARMC9,
ZNF385A, MICAL1, HPCAL1, AC010970, CALM2, RPL31, RPL23, S100A4, IFI16, MFSD12, RNASET2, RPL36A, CST3, VSIR, CORO1A, NDUFA1, CLTA, RPS20, COX6B1, ITGB5, TCIRG1, RPL8, SLC12A7, RPL11, RNF135,
RHOG, SAT1, NACA, LRPAP1, CD9, RPL27A, OXA1L, PCBP2, TECR, BCAP31, MTND2P28, ARHGAP45, NUCLEOLIN, THEMIS2, IRAK1, HM13, APOBR, HMOX1, RPL6, LPAR6, CSDE1, S100A6, RPL22, ARHGAP4, ATP5F1E,
GABARAP, UBA52, RSL1D1, APOC1, HNMT, HTRA1, PPT1, ATP5MC2, EIF3F, UCP2, ACADVL, DHRS9, GLMP, HLA-DRB5, YBX1, RPS21, CTSF, RPL39, GSTK1, NDUFS2, EIF3E, CYTH4, RPS16, ARAP1, NISCH,
RPS27L, TTYH3, RNF130, COX5B, NUPR1, NAP1L1, PLXDC2, ARPC3, UBC, LY86, RPL14, EEF1G, SORBS3, TBC1D2, ATP5PO, SLC25A3, ATP6V1B2, SELENOP, MFSD1, TMEM37, RPS5, ARHGAP22, EVI2A, TNFRSF14, RPS6KA2,
DDX17, CCDC152, CD52, SNX6, RPS28, HLA-A, MT-CO1, RACK1, RPS27A, SPP1, ABCC5, PBXIP1, RNASEK, PEBP1, RPS13, RPL21, GAS6, S100A10, MYL6, EEF1A1, RPSA, RNH1, RPL3, RPLP2, GUSB,
MTRNR2L6, FN1, DPP7, CD36, RPL37A, MTND1P23, NPC2, SNRNP70, RPL41, RPL19, GGA1, SLC25A6, CORO7, RPS11, UQCRB, MT-CO2, CORO1B, MXD4, PPIA, MRC2, CUTA, CD68, KCNJ5, FCGRT, JPT1,
BASP1, NDUFB9, MGAT1, CTD-2192J16, RPL9P8, CEBPA, RCBTB2, MBP, ATP6V0A1, MGAT5, DBI, CFL1, TOM1, IFI30, NOP53, EIF3CL, ANXA6, CFD, ACTB, LAMB2, RPS7, RPS29, KIAA0930, CTSK, ADAP2,
BMF, ATP6V0E1, MAFB, HLA-DMA, ABTB1, PLA2G15, CYB561A3, PSAP, ANKH, LMNA, CNPY3, RHOA, NME2, RPS4X, RIN3, COX4I1, CD37, CKB, HLA-E, RPS15, EEF1B2, CXCR4, CPVL, TREM2, LRP1,
TANGO2, VAT1, QPRT, IK, RPL10A, TSPAN4, MS4A6A, DNASE2, LDHB, ATP6V0D1, SLC7A8, RPL23A, PTMS, RPS3, TOMM7, ENO1, VAMP8, CLEC11A, RPS12, RPL36, LGALS1, RPL35A, ABHD12, ARRB2, RCN3,
RPL32, HPS1, ENG, EIF3K, PABPC4, PARL, GYPC, NPL, GNAS, TPSB2, TCN2, SRRM2, RPL10, HMGN2, MTATP6P1, MYO1F, RPL4, S100A11, SMS, ATP6V1F, ERGIC3, GAPDH, UQCRC2, RPL18, PITHD1,
MYO5A, EIF3H, PLXND1, RPL9, MT-CO3, GNPDA1, IGF1, FNBP1, ITM2B, EEPD1, HEXB, RPL35, RPL18A, RUNX3, EIF4A1, TGFBI, TIMP2, CTSD, SLC37A2, RPL28, PLD3, RPS17, MACROH2A1, TNFRSF1B, CRABP2,
ATP5F1B, MT-ND4, SND1, RPS2, TMSB4X, RPL30, ERP29, LAPTM5, COXFA4, GRK2, ARRDC2, CSF1R, RPL26, LGMN, ADA2, PLCB2, MTRNR2L8, AMDHD2, RPL27, COPE, RPL36AL, SCAMP2

Gene set: Bacillus Calmette-Guerin Macrophage 48hr GSE67427
Study: GSE67427
